DUSP5
Homo sapiens, Harmonizome dataset LINCS L1000 CMAP CRISPR Knockout Consensus Signatures

dual specificity phosphatase 5. The protein encoded by this gene is a member of the dual specificity protein phosphatase subfamily. These phosphatases inactivate their target kinases by dephosphorylating both the phosphoserine/threonine and phosphotyrosine residues. They negatively regulate members of the mitogen-activated protein (MAP) kinase superfamily (MAPK/ERK, SAPK/JNK, p38), which are associated with cellular proliferation and differentiation. Different members of the family of dual specificity phosphatases show distinct substrate specificities for various MAP kinases, different tissue distribution and subcellular localization, and different modes of inducibility of their expression by extracellular stimuli. This gene product inactivates ERK1, is expressed in a variety of tissues with the highest levels in pancreas and brain, and is localized in the nucleus. [provided by RefSeq, Jul 2008] (NCBI Entrez Gene Database, 1847)

Link: https://ncbi.nlm.nih.gov/gene/1847
Set type: gene perturbation
Association: gene-gene associations by differential expression of gene A following perturbation of gene B
Measurement: gene expression by L1000 assay

Increased expression (250):
SSBP2, GNA11, ZBTB18, MGP, SMC1A, SCGB1D2, OLFM1, SELENOP, SCGB2A2, DPYD, GSTM3, HMGB2, PRDX2, SPRY1, HMGB1, DCLK1, CFD, ANPEP, ADGRF5, NUSAP1, IGFBP1, CDKN2C, GRB14, IGFBP5, KRT19,
KANK2, FASN, ARHGAP29, KIF20A, TMT1A, GTSE1, NID1, CDC20, DPT, CHN2, NRGN, KCTD12, CPVL, PBX1, SPC25, ANP32E, CD302, PAN2, DEK, XPO7, RACGAP1, SERPINF1, ITGB3BP, RPA3, SLC24A3,
PROM1, RBBP8, G0S2, DMXL2, THAP12, FBXO5, SDC2, FAM13A, TACC3, PDLIM3, MACROH2A1, FAM3C, CCNF, DHRS11, POLE2, TXLNA, NFIB, HADHA, LMO2, DDX39A, REEP1, CD40, KIF14, SLIT2, SAP30,
GET1, SLC37A4, ASRGL1, INSIG1, TMSB15A, APOB, PLAT, EMP3, VTCN1, TSPAN12, AKR7A2, TMPRSS4, RAI2, LY6E, TFPI, ACAD8, CLU, F13A1, HMGN5, ALDH1A2, NPTX2, TMX4, PAXIP1, NUP85, TRMT5,
PSRC1, ESPL1, KLHL23, EEF1A2, CRY1, CD14, CNPY3, TCFL5, MAOA, SUB1, PDE2A, ABCD3, SETMAR, CEBPA, NCAPD3, SLC5A6, ATF1, CADPS2, TMEM39B, PRC1, LEPR, GABRE, SERPING1, MATN2, RRM2,
ARG2, FOXM1, ARL6IP1, TIMM22, ITM2A, TMPO, FANCG, NELL1, RXRA, NXN, NEK2, LCP1, CKAP2, PTPN3, HHEX, PLK1, GFOD3P, CCP110, CLGN, THYN1, KANSL2, DLGAP5, KIF15, APOD, HMGN2,
EPS8, CHRDL1, PIMREG, CDCA3, RNPS1, SUZ12, COL4A5, FADS1, AMH, WDR19, KCNK3, PRKAR2B, DLK1, FCGR2B, RTN2, ERLIN1, SRGN, OGFOD3, HGF, CKS1B, TCERG1, PSD3, ZNF331, ZBTB16, TOM1L1,
COL6A2, SOCS5, PBK, LBR, SCGB2A1, PLSCR4, FGL2, CSRP3, SPA17, DPYSL2, RGS5, KCTD3, CEP57, CTNNAL1, SUN1, EIF1AX, WDR7, TMEM106C, FXYD6, GARS1, CUTC, AGPAT5, NEMP1, ZNF395, SEC23A,
PPP1CC, E2F8, CEP55, ING3, ADCY9, GPN3, PPL, PTGER3, TSPAN7, TOP2A, CFH, SPARCL1, TUSC3, HAT1, CD36, COL15A1, GSE1, TLR4, NIPSNAP2, IFT122, MMRN1, ABCB6, TLE2, PDGFRL, CYP26B1,
PAFAH1B1, TUBGCP3, KIAA0232, GOLGA8A, HIC2, BARD1, LYZ, PANK3, PDE1A, FCGBP, NBEA, PRKAR1A, MFHAS1, PEG3, USP1, AZF1, NCAPG, CDH10, PUDP, RANBP1, CBX6, PLPP3, ADAMTS3, LDB2, DTWD1

Decreased expression (250):
EIF5A, MVP, AOC1, HSPA1A, IFI27, INHBA, CEMIP, HSPA2, LCN2, FXYD3, TARP, OPTN, CDKN1A, ISG20, GPR137B, RELB, ABLIM1, LGALS3BP, ZMAT3, S100P, DNAJB2, GPRC5A, NEBL, GPX2, IFI6,
GSTP1, IFIT3, ERAP2, KLK10, ECM1, ANXA1, EIF1AY, DIPK1A, SERPINB2, KRT6A, POLDIP2, CXCL8, HTRA1, IFITM1, CALB1, TSPAN8, H2BC5, NPIPB3, AKAP12, CTSD, ABHD4, THBS2, PTHLH, TNFAIP3, IL32,
PSAP, HSPB1, TNFRSF12A, IFIT1, SPOCK2, MMP1, LAMC2, AQP3, SP110, GADD45A, TRIM16, CCN2, KLF6, PI3, ADM, CRYAB, EDN1, DKK3, SPRR3, ATF3, OASL, IKZF1, BAMBI, IL1B, JUNB,
CST7, TSPAN1, SAT1, S100A12, FGFBP1, IKBKE, TNFSF4, RBM34, IL1A, LBH, LAMP3, NEDD9, ITK, TARBP1, SAMD9, UCHL1, GM2A, IL7R, BAX, FEZ1, TRIP6, FAM171A1, TNFSF10, PIK3CD, TRIM22,
KRT14, CLTB, TUFT1, RAB29, CTSS, CEACAM6, TNIP1, NDRG1, CLIC3, OAS1, RAB11FIP1, CAPN3, ETHE1, FOSB, IFIH1, CNN2, ALCAM, KRT81, IER3, CEACAM5, ELF3, BIK, SPATS2L, TGFA, GBP1,
MME, IFI44L, MSMB, DSG3, HMGCS2, CXCL13, GYPC, JPT2, HMOX1, LXN, BMP2, CCR7, SLAMF7, QDPR, ATP6V0E1, FABP5, PDZK1IP1, SPRR2B, BCL3, ADGRE5, OAS2, GABARAPL1, HERC6, SRC, EGFL6,
TGFBI, UPP1, SGK1, MICAL2, SP100, LCK, RHCG, SUGCT, HMGCS1, CCNA2, STAT3, RGS1, ISG15, RFTN1, GPR171, EEIG1, FXYD5, MYO1E, SLPI, CDH17, DGKA, MAL, H2AC6, CD48, FYB1,
POPDC3, SERPINE1, AIM2, SCEL, LINC00623, MYO1B, CSTA, CXCL10, AMACR, SELL, HSPH1, IFIT2, RPS27L, GPNMB, KRT16, FOSL1, CD38, ATP6V1H, TRAT1, TOX, TP53I3, BCL2A1, ALDH3B1, ZNF394, PSMB8,
RHOB, AVPI1, CNTN1, SLC16A4, KLK6, CHAC1, RSAD2, DHRS2, ATOX1, S100A11, LRRC8D, CCL5, LPXN, IER5, KDM5D, PPP1R15A, CSRP1, STK10, TAGLN2, NMRK1, PRAME, KRT6B, SLC18A1, NUDT9, MBOAT2,
EIF2S3, TPD52L1, PHLDA3, KRT5, RRS1, FSCN1, IRF9, LYPD3, FMO4, RTP4, TCF7, COG7, MX1, IRF6, IFI35, CD8A, GAB2, IL1RN, SLC3A2, SIK1, LMCD1, UBE2L6, IL2RG, BLVRB, NRBF2
